Vinorelbine
Homo sapiens, Enrichr library LINCS L1000 Chem Pert Consensus Sigs

Set type: genes differentially expressed after treatment with a drug or compound
Resource: https://maayanlab.cloud/sigcom-lincs/#/Download

Up-regulated or higher (248):
ACOT9, ACTC1, ACTN1, ACTN4, ADAM9, AHNAK, AHNAK2, ALCAM, ALDH1A3, ANXA1, ANXA3, ANXA5, APOBEC3B, AREG, ARHGDIA, ARHGEF2, ATF3, AURKA, AXL, BASP1, BCAT1, BIK, BIRC2, CAB39, CALML5,
CAP1, CAPN2, CAV1, CAVIN1, CCN1, CCNB2, CCND1, CD44, CD9, CDA, CDC20, CDC42BPB, CHIT1, CNDP2, CNN3, CORO1C, COTL1, CRCT1, CRISP3, CRK, CSRP1, CST1, CTSB, CTSZ, CXCL2,
CXCL3, CYP51A1, DAAM1, DDX10, DENND5A, DHCR24, DIO2, DKK1, DLK1, DUSP3, DUSP4, DUSP5, DUSP7, EFHD2, ELK3, ELOVL1, EMP1, EMP3, EPHA2, EREG, EZR, F3, FADS2, FBN2, FDFT1,
FDPS, FERMT2, FGFBP1, FHL2, FILIP1L, FLNA, FOSL1, FSTL1, FXYD5, GAL, GALNT2, GALNT7, GATAD2A, GLIPR1, GNA11, GNB1, GOLM1, GPRC5A, GPSM2, GRB10, GSDME, HMG20B, HMGCS1, HOPX, IDI1,
IER3, IL33R, IL7R, ILK, INHBA, INSIG1, IRAK1, ITGA3, ITGA5, JPT1, JUN, JUND, KCNK1, KIF14, KIF20A, KIF5B, KLF6, KLK10, KPNA2, KRT14, KRT17, KRT5, KRT6B, KRT7, KRT81,
LAMB3, LAMC2, LAMP1, LASP1, LDLR, LEFTY1, LGALS1, LIPG, LMNB2, LOXL2, LRRFIP1, LSS, MAFF, MAP4K4, MAP7D1, MAST2, MEX3D, MFSD12, MGLL, MICAL2, MICALL1, MMP7, MSMO1, MSN, MT1E,
MT1F, MT1G, MT1H, MT1HL1, MT1X, MT2A, MYH9, NAV2, NPC1, NUP85, NXF3, OPN3, OXTR, PALLD, PCDH9, PDLIM7, PEA15, PFKFB3, PFKP, PHLDA1, PHLDA2, PI3, PIK3CD, PIP, PLAU,
PLAUR, PLIN3, PLK1, PODXL, PPP1R13L, PPP2CB, PPP3CA, PRKCA, PRSS3, PTPN12, RAP2B, RASSF2, RBMS1, RELB, RHOC, RIPK2, RND3, S100A10, S100A11, S100A2, S100A7, SAMD4A, SCD, SCGB2A2, SEC62,
SERPINB2, SERPINE1, SFN, SLC35F2, SLC37A1, SLC7A1, SLC7A11, SLC7A5, SLC9D1, SLPI, SMS, SMTN, SOX9, SPHK1, SPRR1A, SPRR1B, SPRR3, SQLE, SQSTM1, ST14, TACSTD2, TAGLN2, TAOK3, TGFB1I1, THBS1,
THBS4, TIMM13, TMEM158, TNC, TNFRSF12A, TNNT1, TP53BP2, TPM1, TPM4, TRAPPC3, TUBA1A, TUBA4A, TUBB2A, TUBB6, TYRP1, UPP1, VCL, WDR1, WSB2, WWC1, YWHAH, ZBED2, ZYX

Down-regulated or lower (245):
ABCB6, ABCD3, ACTA2, AGR2, AGTR1, AHCY, AHR, AKR1C1, AKR1C2, AKR1C3, ALDH1A1, ALDH5A1, ALDH6A1, ALOX5, ANG, ANKRA2, ANKRD46, ANXA10, APOBEC3G, APOL1, AQP1, ASF1A, ASRGL1, ATP6V0E2, B4GAT1,
BAD, BBS1, BTBD3, C1S, C3, CA12, CCL8, CD1B, CD1E, CD200, CD46, CDC45, CDK1, CDKN2C, CEBPA, CFB, CFH, CFI, CHEK2, CHI3L1, CHPT1, COL21A1, COL3A1, CP, CPB1,
CROT, CXCL10, CXCL11, CXCL12, CYB5A, CYB5R1, CYBA, CYP4B1, DCN, DDB2, DDX60, DEPP1, DHFR, DHRS3, DLD, DNAJB1, DNAJB9, DNAJC12, DNTT, DTL, EAPP, ECHDC2, ECM2, EGFL6, EIF1AY,
ELOVL4, ELP5, ENPP2, ENPP4, EPHX1, EPHX2, FANCG, FBLN1, FBXO3, FIS1, FKBP1B, FOXC1, FRZB, FXYD3, GALC, GCLC, GINS1, GLRX, GPI, GPRASP1, GPX2, GSDMB, GSTA1, GSTA4, HBB,
HBD, HEBP2, HELLS, HERC5, HILPDA, HLA-B, HLA-C, HLA-DQA1, HLA-F, HMOX1, HOXA5, HOXB2, HOXC6, HOXD1, HSPA1A, HSPA6, ID2, IDH1, IFI44, IFI44L, IFI6, IFIT1, IGFBP2, IRX5, ITM2A,
KCNJ2, KDM5D, KRT19, LACTB2, LEF1, LETMD1, LGALS3BP, LPAR6, LTBP3, LUM, LXN, LYZ, MAGED1, MAP2K6, MCM2, MCM6, MDFIC, MDK, MINDY1, MINPP1, MORC4, MRPS10, MS4A6A, MSMB, MTHFD1,
MX2, MYH10, MYLIP, NDUFB5, NID2, NME4, NQO1, NR4A2, NUSAP1, OAS2, OLFML1, OXA1L, P2RY14, PCLAF, PCMTD2, PCNA, PECR, PFKM, PIR, PLAAT4, PLIN2, POLE2, POLR2J2, POP5, PPP1R3C,
PRDX2, PRIM1, PRP4K, PSMB8, PSMB9, PXMP2, QPCT, RAD51AP1, RAD9A, RARRES2, RASGRP1, RECK, RETREG1, RGL1, RHOBTB3, RNASET2, RNF128, RPS4Y1, RPS5, RTP4, S100A4, SALL2, SDHAF3, SELENBP1, SELENOP,
SERPINF1, SKP2, SLAMF1, SLC25A6, SLC2A4RG, SMPDL3A, SPRY1, SRGN, STAT1, SULT1A1, SUOX, TCEAL1, TCN1, TFDP2, TMED10, TMEM14A, TMEM14B, TMEM168, TMEM223, TMEM230, TMEM243, TNFSF10, TOMM70, TOP2A, TPD52L1,
TRAF5, TRIM22, TSPAN13, TSPAN6, TSPAN7, TXNIP, TXNL4B, TYMS, UBE2C, UCP2, UNG, USP18, WFDC2, ZKSCAN7, ZNF277, ZNF423, ZNF586, ZNF606, ZSCAN18, ZWINT
